Organism: Homo sapiens
Source: Enrichr library L1000 Kinase and GPCR Perturbations
Set type: genes differentially expressed after knockdown, knockout, mutation or overexpression of the named gene
Resource: https://clue.io/

Up-regulated or higher (300):
ACACA, ACAP1, ACKR5, ADAM3A, ADARB1, ALDOA, ALX4, AMZ2, ANGEL1, ANP32CP, AOAH, AP3B2, APEX2, APOL3, APPL1, APRT, ARHGEF15, ART1, ASMTL-AS1, ATP11B, ATP5MC2, AVPR1A, AVPR1B, BATF3, BCKDK,
BRSK2, BTK, C5, C5AR2, C8G, CABP2, CAPN10, CASP10, CATR1, CAV3, CCDC87, CCT8L2, CD68, CEND1, CFAP70, CHAD, CHAT, CHRM4, CHRNA10, CLOCK, CLUH, CMKLR1, CNGA3, CNGB3, CNTN2,
COA3, CPS1-IT1, CRACDL, CSNK1D, CUL7, CUTC, CYBC1, DAPK2, DBT, DCXR, DDX18, DENND6B, DIPK2B, DNAJB14, DRC4, E2F5, ECI1, EEA1, EHBP1, EIF4G3, ELOA2, EMC2, EML2, ENOPH1, ENOSF1,
EPB41L4A-DT, EPHB4, EPO, EPRS1, ERI3, EVL, FAIM2, FAM90A1, FANCE, FCAR, FGD2, FLT4, FOXK2, FUBP3, FXR1, GATAD2A, GBF1, GFM1, GHRHR, GNA15, GNAO1, GNG3, GNG7, GPC5, GPR85,
GPSM3, GRAP2, GRM2, GTF2A1, GTPBP4, GUCA2B, GUCY1A2, H3C1, H4C13, H4C6, HECW1, HERC2, HES2, HGS, HIKESHI, HSPA9, ICOSLG, IFI44, IFNAR2, IFNW1, IKBKB, INSL5, IPO7, IRAK4, IREB2,
ITGB1, ITIH4, ITPKC, JPH3, KAT8, KATNIP, KCNAB3, KCNH6, KCTD17, KDELR3, KDM1A, KDM5A, KIAA0319, KRT8, LAP3, LENEP, LILRP2, LINC01558, LINC02249, LOC100130741, LOC100170939, LRP5L, LRRC1, LRRK1, MAFF,
MAGEB1, MAGEL2, MAPK8IP2, MAPKAP1, MAPKAPK3, MC3R, MCTS1, MDM2, MGAT4C, MINDY2, MIS18BP1, MMS19, MRNIP, MRPS27, MT3, MTMR8, MTOR, MUSK, MYCNOS, MYF5, MYL3, MYO5A, N4BP2L2-IT2, NARF, NCKAP1L,
NDRG4, NFATC1, NFKBIE, NOL10, NOL8, NPBWR2, NR2F6, NR5A1, OCM2, OLA1, OR10C1, OR52A1, OR7A17, ORC5, OSBPL1A, P2RY6, PAICS, PAPPA2, PCSK1N, PDCD11, PDE3A, PDIA2, PELP1, PER1, PEX6,
PHAF1, PIDD1, PIK3C3, PKD2L2, PLA2R1, PLCB2, PMS2P4, PNPLA4, POU1F1, PPP4R2, PPP6R3, PPY, PRAMEF12, PRCC, PRMT3, PSG4, PTPRB, PTPRN2, RAB6A, RAD1, RARRES1, RASAL2, RASIP1, RGR, RGS1,
RPE65, RSPH6A, RSU1, RXFP3, SAA3P, SDHD, SH2B1, SIKE1, SIPA1L3, SIRT5, SIVA1, SIX3, SLAMF7, SLC29A1, SLC35A3, SLC39A9, SLC5A5, SLC66A2, SLC68A1, SLC7A4, SMIM8, SNAPC4, SND1, SPAG16, SPOCK3,
SRSF11, SRY, SSB, ST8SIA3, STAT1, STEEP1, STK25, STXBP2, TAF1B, TBL2, TEX13B, TF, TGS1, TH, THG1L, TKFC, TLR2, TM9SF3, TMOD3, TMT1A, TNFSF18, TNP2, TRAF3IP3, TRIM29, TRMT9B,
TSHZ2, TSPAN32, TUB, TYMP, TYMS, UBR2, UCHL5, VAC14, WARS2, WASF2, WDR13, YJU2, ZBED4, ZBTB22, ZEB2, ZFP69B, ZIC4, ZMAT4, ZNF16, ZNF236, ZNF280B, ZNF33B, ZNF551, ZNF7, ZSCAN12

Down-regulated or lower (300):
ABCB8, ABCG4, ACAD8, ADAMTS3, ADPRH, AKAP5, ALG12, ALKBH1, ALKBH4, ALX3, AMIGO2, AMOT, AMOTL2, ANXA4, AP4S1, APEX1, ASB8, ATP5F1E, ATP5MG, BAZ2B, BLZF1, BORCS6, BPNT1, BRDT, BRF2,
C1orf50, C2orf42, CACNA2D1, CACNB3, CACNG1, CADM4, CALCOCO1, CAMK1, CARD10, CASP8, CCDC9, CCL23, CCN2, CD24, CD44, CD63, CDC25B, CDC42EP2, CDK20, CHRD, CHRNA4, CITED2, CLASP2, CLBA1, CLDN3,
CMA1, CNKSR1, CNPY4, COL4A1, COL4A4, CPLANE2, CPNE7, CTAG2, CTSL, CTSZ, CYP3A7, DBI, DGUOK, DIAPH3, DIO1, DIS3, DNAJC24, DPT, DPY19L1, DPYSL2, DPYSL4, DRICH1, DUSP6, EIF4G2, EMC8,
ENDOU, EPHA3, EPS8, ERCC6L, EXOSC1, FAM13C, FANCC, FBXO38, FGF20, FICD, FKBP4, FKTN, FOXM1, FRMPD4, FSHR, GAL3ST1, GBX2, GDF15, GDF2, GEM, GLI1, GLI2, GLS2, GLUD2, GMEB1,
GNAS, GPATCH2, GPD2, GPKOW, GPR50, GRTP1, GSC2, GSN-AS1, H3C6, HABP4, HGF, HGFAC, HIF1AN, HIGD1A, HLA-A, HMOX1, HOXB7, HRH1, HSP90AA1, HSPA1L, HSPB1, ICAM1, IDI2-AS1, IFNA5, IL27RA,
INSL6, INVS, IPCEF1, IQCB1, ITFG2, ITGB3, KCNA10, KCNC2, KCNJ16, KDM4D, KDM5D, KIAA0408, KIF1C, KIFC3, KLHDC2, KLHDC4, KLHL20, KLHL4, KPNA2, KRR1, KRT81, LDLR, LINC01711, LMO1, LOC440434,
LOC730227, LOXL2, LPAR4, LRRC31, LY6G5C, MACROH2A2, MAP1LC3C, MAP3K9, MAP9, MAPRE3, MATCAP2, MEIS2, MGAT3, MLF2, MOSPD2, MRPS34, MTHFR, MTNAP1, MTRR, MVB12B, MYOF, MYOG, MYOZ3, N4BP2L1, NAB2,
NAGLU, NCKAP1, NECAB3, NFIB, NFIC, NIN, NOC4L, NSA2, NT5E, NUBP2, NUCLEOLIN, NVL, OR3A3, OTUD3, PAPSS2, PARD3, PART1, PAX9, PCCA, PCDHGB6, PCNX2, PDC, PDCD1, PDCD10, PDE6C,
PDPK1, PGPEP1, PGRMC1, PI4K2A, PIGR, PIK3CB, PLEKHA1, PLEKHM1, PLXNA2, PPARA, PPIB, PREX2, PRKD1, PRSS23, PRX, PSMD9, PTH, PTPA, PTPN21, PURG, RAB1B, RAB29, RASA1, RBBP9, RBM19,
RCE1, RHOBTB3, RLIG1, ROS1, RPA2, RPS4Y1, SCCPDH, SCN7A, SEC14L4, SEC61B, SEMA3A, SERGEF, SF3B2, SH2D1A, SLC20A2, SLC22A1, SLC25A1, SLC25A21, SLC25A30, SLC2A11, SLC35F6, SLC37A4, SLC3A1, SMAD6, SMC1A,
SMPDL3B, SMURF1, SNAPC5, SQSTM1, ST8SIA2, ST8SIA5, SYDE1, TAB1, TAF9B, TARBP2, TBR1, TBX5, TES, THNSL1, TMPO, TNFRSF1A, TOM1, TPT1P8, TRAF6, TRAPPC13, TRBC2, TRIM3, TRPC5, TRPM3, TSC22D2,
TSPAN12, TSPO2, TYRO3, UBE2H, UBE2L3, UBL4A, USH1C, USP49, UTP20, VN1R1, VPS26C, VPS9D1, XPO4, ZFHX3, ZFTA, ZNF107, ZNF136, ZNF148, ZNF205-AS1, ZNF214, ZNF219, ZNF280A, ZNF324, ZNF385D, ZNF41

Gene set: LGR4 knockdown 96h A549
